Organism: Homo sapiens
Source: Harmonizome dataset CM4AI KOLF21J CRISPRi Gene Perturbation Atlas
Set type: gene perturbation
Association: gene-gene perturbation associations by differential expression of gene A following perturbation of gene B
Measurement: gene expression by RNA-seq

Increased expression (278):
CFAP70, RERGL, AGAP2, MMP20, MEIKIN, MLIP, TMEM150B, HORMAD2, CACNA1I, LGALS7B, CSTL1, NPPA, SPOCK2, MUC1, HSD11B1, GJA4, ERFE, GPRC5D, PCDH20, ALDH8A1, PVALEF, KCNK15, DNAH8, PANO1, DNAAF8,
GJB3, LRRC52, PFKFB1, RGPD3, CD300A, DHRS9, GRXCR2, SCRT2, LYST, SCG2, CD1D, CYP2A13, BTC, ABRA, FOXA2, RHOJ, HGD, HES3, PRSS21, MSC, NEU4, CYSTM1, FAM161B, TRPC5OS, PRDM12,
PTGS1, MYL4, ITIH4, KIAA1755, LKAAEAR1, HBZ, GPR101, NUGGC, NOTUM, GMFG, TMEM79, RGPD1, CPB1, SHD, LRRC63, ANKRD45, LOC107986837, ODAD1, GNGT2, TYROBP, PLCZ1, PAPOLB, PIRT, MYL10, HTR3E,
GATA3, KL, CNTN6, CCN3, EPOP, SMIM38, CIMIP2C, TEX53, SPEGNB, SMIM45, LHFPL7, CFAP206, GARIN1A, DUSP29, SPACDR, PLAAT2, CCDC198, DLK1, COX8C, PCDHA7, PCDHA6, IL36G, ATP13A4, SLC22A14, KLHL34,
TSSK4, GJA5, GK3, RASL10A, NYAP2, NKX2-6, WDR38, C4orf17, ALG10B, C7orf57, PGLYRP2, SBSN, CDK5R2, SH3TC1, TPTE, TLR6, PPIL6, DSCAML1, OLAH, CSRP3, CCL27, CALHM3, SLC6A12, APOC4, POU2AF1,
EMP1, MCCD1, P2RY13, IL1B, TEKT5, GRIN3B, ADAM7, SCT, TSNAXIP1, CEBPE, POF1B, HSD17B13, C11orf91, CLRN3, CTAGE4, SCML4, LOXHD1, TIGD3, TTC16, KLK7, GPR62, DAW1, NOBOX, IZUMO1R, GPR142,
OTP, LAMB4, LRRN4, SLC17A3, ZNF835, GPR61, NT5C1A, TBX2, CALR3, BEAN1, CTXN2, KCNV1, RBM24, ANKRD53, DMRT3, CLDN34, OTOP2, UPK1B, TRPM5, HSPB9, CIDEA, OR51I2, ONECUT3, KRT15, ANXA1,
ANGPTL5, GCSAML, PPP1R3G, SLX1A, ACKR1, GRAPL, DMRTC2, KCNJ15, NPAS4, MT1M, FUT6, CLCNKA, FAM25G, TBC1D28, RAB7B, PCDHGB4, ICAM2, MSLN, PCDHGB2, NPIPB15, DCST1, EPYC, ZC3H11B, EFCAB11, LINGO1,
PDCL2, SMOC1, RGS14, CLIC1, TOP6BL, TBCK, WHRN, XNDC1N, YLPM1, FGF22, TAGLN, TEX2, UNG, ZNF621, LIMS2, SF3B4, ZNF878, SLC5A8, MFHAS1, C1orf159, ZNF429, CAGE1, CITED1, PBRM1, ACOX3,
PIP4K2B, CRTC1, SATL1, EYA2, DNAJC10, SLC25A36, CNDP2, ZCCHC17, KRABD4, ATM, NFE2L3, RALGPS2, IGFBP7, ACO2, ENTREP1, OTUD5, THAP8, C17orf58, ASXL1, TOX2, MSTO1, ADA2, LURAP1, PCBD1, FBF1,
RHOG, ANKRD54, SLC27A3, PHOSPHO2-KLHL23, GRPEL1, BTBD7, UPK1A, KCNAB1, ABCC6, CCNH, SHFL, SMIM7, LIMA1, DNM2, TBC1D14, PEDS1, ZFHX3, RNF217, ZNF443, SCFD2, ADAR, NFASC, RANBP9, ENDOG, USP49,
OXSR1, PLCH1, YPEL2

Decreased expression (108):
- FBP2 (fructose-bisphosphatase 2)
- CFAP90 (cilia and flagella associated protein 90)
- OR4D1 (olfactory receptor family 4 subfamily D member 1)
- HSPB2 (heat shock protein family B (small) member 2)
- ADPRH (ADP-ribosylarginine hydrolase)
- FCRL5 (Fc receptor like 5)
- IL4I1 (interleukin 4 induced 1)
- TMPRSS11E (transmembrane serine protease 11E)
- SBK2 (SH3 domain binding kinase family member 2)
- SHISAL2A (shisa like 2A)
- FAM50B (family with sequence similarity 50 member B)
- KCNS1 (potassium voltage-gated channel modifier subfamily S member 1)
- ZNF703 (zinc finger protein 703)
- KIAA2012 (KIAA2012)
- OVCH1 (ovochymase 1)
- NLRX1 (NLR family member X1)
- OR14A16 (olfactory receptor family 14 subfamily A member 16)
- TGM2 (transglutaminase 2)
- CELA2B (chymotrypsin like elastase 2B)
- ITLN2 (intelectin 2)
- TEKT2 (tektin 2)
- FPR3 (formyl peptide receptor 3)
- TNFRSF19 (TNF receptor superfamily member 19)
- DUSP8 (dual specificity phosphatase 8)
- ABI3 (ABI family member 3)
- RIPK4 (receptor interacting serine/threonine kinase 4)
- RAG1 (recombination activating 1)
- TTC22 (tetratricopeptide repeat domain 22)
- GOLGA8T (golgin A8 family member T)
- PALS1 (protein associated with LIN7 1, MAGUK p55 family member)
- ATP5MGL (ATP synthase membrane subunit g like)
- LPIN3 (lipin 3)
- CFAP126 (cilia and flagella associated protein 126)
- MYH7B (myosin heavy chain 7B)
- MYO18B (myosin XVIIIB)
- TLR3 (toll like receptor 3)
- CFAP61 (cilia and flagella associated protein 61)
- RNF113B (ring finger protein 113B)
- CCDC7 (coiled-coil domain containing 7)
- THRAP3 (thyroid hormone receptor associated protein 3)
- PNPLA3 (patatin like domain 3, 1-acylglycerol-3-phosphate O-acyltransferase)
- PMM1 (phosphomannomutase 1)
- NDRG4 (NDRG family member 4)
- PTCHD4 (patched domain containing 4)
- PIK3R5 (phosphoinositide-3-kinase regulatory subunit 5)
- EIF4EBP2 (eukaryotic translation initiation factor 4E binding protein 2)
- ADAM17 (ADAM metallopeptidase domain 17)
- ZNF44 (zinc finger protein 44)
- CHRNA9 (cholinergic receptor nicotinic alpha 9 subunit)
- VPS36 (vacuolar protein sorting 36 homolog)
- MASTL (microtubule associated serine/threonine kinase like)
- PDPN (podoplanin)
- SIVA1 (SIVA1 apoptosis inducing factor)
- CASP9 (caspase 9)
- PCDH17 (protocadherin 17)
- KLK13 (kallikrein related peptidase 13)
- APBB3 (amyloid beta precursor protein binding family B member 3)
- SLCO3A1 (solute carrier organic anion transporter family member 3A1)
- TBP (TATA-box binding protein)
- FSD2 (fibronectin type III and SPRY domain containing 2)
- PP2D1 (protein phosphatase 2C like domain containing 1)
- IKZF5 (IKAROS family zinc finger 5)
- BIN1 (bridging integrator 1)
- JPH2 (junctophilin 2)
- KLF5 (KLF transcription factor 5)
- SNX22 (sorting nexin 22)
- SYNPO2L (synaptopodin 2 like)
- PDLIM2 (PDZ and LIM domain 2)
- SLITRK5 (SLIT and NTRK like family member 5)
- DFFA (DNA fragmentation factor subunit alpha)
- RGPD8 (RANBP2 like and GRIP domain containing 8)
- DPP9 (dipeptidyl peptidase 9)
- GFM2 (GTP dependent ribosome recycling factor mitochondrial GFM2)
- SEPTIN5 (septin 5)
- TBC1D5 (TBC1 domain family member 5)
- TMEM144 (transmembrane protein 144)
- MCM10 (minichromosome maintenance 10 replication initiation factor)
- ZNF571 (zinc finger protein 571)
- ADAMTS3 (ADAM metallopeptidase with thrombospondin type 1 motif 3)
- PLEKHM1 (pleckstrin homology and RUN domain containing M1)
- ATP1B3 (ATPase Na+/K+ transporting subunit beta 3)
- CFD (complement factor D)
- CCDC175 (coiled-coil domain containing 175)
- PGAP4 (post-GPI attachment to proteins GalNAc transferase 4)
- MTG2 (mitochondrial ribosome associated GTPase 2)
- SLC1A1 (solute carrier family 1 member 1)
- B3GAT1 (beta-1,3-glucuronyltransferase 1)
- ICA1L (islet cell autoantigen 1 like)
- ZNF143 (zinc finger protein 143)
- RNF6 (ring finger protein 6)
- ZNF607 (zinc finger protein 607)
- ATG16L2 (autophagy related 16 like 2)
- RNF145 (ring finger protein 145)
- ACSL4 (acyl-CoA synthetase long chain family member 4)
- TYMS (thymidylate synthetase)
- GSTO2 (glutathione S-transferase omega 2)
- STARD9 (StAR related lipid transfer domain containing 9)
- DENND2C (DENN domain containing 2C)
- DVL2 (dishevelled segment polarity protein 2)
- DPEP3 (dipeptidase 3)
- CPLX2 (complexin 2)
- OTX2 (orthodenticle homeobox 2)
- CDH18 (cadherin 18)
- SRRM3 (serine/arginine repetitive matrix 3)
- SLC36A4 (solute carrier family 36 member 4)
- APPL2 (adaptor protein, phosphotyrosine interacting with PH domain and leucine zipper 2)
- SCRIB (scribble planar cell polarity protein)
- SNRPD3 (small nuclear ribonucleoprotein D3 polypeptide)

Set: HLA-DQB1
major histocompatibility complex, class II, DQ beta 1. HLA-DQB1 belongs to the HLA class II beta chain paralogs. This class II molecule is a heterodimer consisting of an alpha (DQA) and a beta chain (DQB), both anchored in the membrane. It plays a central role in the immune system by presenting peptides derived from extracellular proteins. Class II molecules are expressed in antigen presenting cells (APC: B lymphocytes, dendritic cells, macrophages). The beta chain is approximately 26-28 kDa and it contains six exons. Exon 1 encodes the leader peptide, exons 2 and 3 encode the two extracellular domains, exon 4 encodes the transmembrane domain and exon 5 encodes the cytoplasmic tail. Within the DQ molecule both the alpha chain and the beta chain contain the polymorphisms specifying the peptide binding specificities, resulting in up to four different molecules. Typing for these polymorphisms is routinely done for bone marrow transplantation. Alternative splicing results in multiple transcript variants. [provided by RefSeq, Sep 2011] (NCBI Entrez Gene Database, 3119)
